LJP005 PC3 24H-PF-431396-3.33
Homo sapiens, Enrichr library LINCS L1000 Chem Pert

Set type: genes differentially expressed after treatment with a drug or compound
Resource: https://clue.io/

Up-regulated or higher (54):
LAMA3 CLDN4 PTGS2 TNFAIP3 BMP2 SIK1 TNFRSF10B IL6 WFDC2 PDIA3 SLC6A14 RAPGEF2 GJA1 EFNB2 SOX4 LGALS3BP KLF6 PMEPA1 RAB11FIP1 SPINT1 LIF MMP1 DUSP5 SEL1L3 SOCS1
ABLIM1 ISG20 IGFBP3 SFTPB TACSTD2 KRT7 CD55 CDKN1A SFTPC SCGB1A1 FOXO1 SFTPD FGG LXN SOX9 TSPAN8 DDIT4 ITGA3 MSLN KRT19 CXCL8 MVP CD24 PDZK1IP1 SLPI
MICAL2 EZR SFTPA2 SCNN1A

Down-regulated or lower (23):
- ALDH1A1 (aldehyde dehydrogenase 1 family member A1)
- ASPM (assembly factor for spindle microtubules)
- ASRGL1 (asparaginase and isoaspartyl peptidase 1)
- CD14 (CD14 molecule)
- CD163 (CD163 molecule)
- CEP55 (centrosomal protein 55)
- CFD (complement factor D)
- DLGAP5 (DLG associated protein 5)
- EFEMP1 (EGF-like fibulin extracellular matrix protein 1)
- FGL2 (fibrinogen like 2)
- GNA15 (G protein subunit alpha 15)
- IFRD2 (interferon related developmental regulator 2)
- KRT13 (keratin 13)
- LPAR6 (lysophosphatidic acid receptor 6)
- MAL (mal, T cell differentiation protein (MAL blood group))
- MFAP5 (microfibril associated protein 5)
- MT1E (metallothionein 1E)
- POLE2 (DNA polymerase epsilon 2, accessory subunit)
- PSRC1 (proline and serine rich coiled-coil 1)
- RCAN2 (regulator of calcineurin 2)
- SESN1 (sestrin 1)
- STMN2 (stathmin 2)
- SYNGR3 (synaptogyrin 3)
